KCNE2
Homo sapiens, Harmonizome dataset LINCS L1000 CMAP CRISPR Knockout Consensus Signatures

potassium channel, voltage gated subfamily E regulatory beta subunit 2. Voltage-gated potassium (Kv) channels represent the most complex class of voltage-gated ion channels from both functional and structural standpoints. Their diverse functions include regulating neurotransmitter release, heart rate, insulin secretion, neuronal excitability, epithelial electrolyte transport, smooth muscle contraction, and cell volume. This gene encodes a member of the potassium channel, voltage-gated, isk-related subfamily. This member is a small integral membrane subunit that assembles with the KCNH2 gene product, a pore-forming protein, to alter its function. This gene is expressed in heart and muscle and the gene mutations are associated with cardiac arrhythmia. [provided by RefSeq, Jul 2008] (NCBI Entrez Gene Database, 9992)

Link: https://ncbi.nlm.nih.gov/gene/9992
Set type: gene perturbation
Association: gene-gene associations by differential expression of gene A following perturbation of gene B
Measurement: gene expression by L1000 assay

Increased expression (250):
RPS4Y1, MGP, ZMIZ1, DCXR, IGFBP2, NPTX2, DPYD, AKR7A2, MEIS2, PROM1, ATAD2, CRYBG1, C2CD5, KIF20A, CD93, GNAQ, CDC45, H2AZ2, GGCT, CDCA4, FBXO21, RARRES1, MRPL36, FBP1, NR2F2,
TMT1A, GANAB, CASP10, CHN2, ISOC1, BAD, TFDP1, HIPK1, PBX3, TMSB15A, IFT57, CCNA2, MDK, RAI14, AGPAT5, ACAT2, HELLS, PTDSS1, ODAM, XPO7, PLN, LSM5, FBXO5, MSLN, SYNE2,
PCP4, KCTD12, GRB7, TNS3, PDZD2, ACP3, NIPSNAP2, NUCKS1, SREBF1, SPC25, IRAK3, COL15A1, RTN1, ASF1B, FOXM1, CPVL, IFRD2, CCP110, ACTG2, HMGB1, SCD, NREP, ATP1A1, A2M, P4HB,
ADCY3, SRPRA, NETO2, EIF5A, ADORA2B, GAS1, FAM120A, ANPEP, LIG1, CHST1, SLC37A4, SLC2A4RG, ZNF217, ARNT2, USP7, ASRGL1, SUSD4, PALMD, RXRA, TEAD4, EHF, WT1, TUBGCP3, HAT1, CDC42EP3,
NMU, DEPDC1, PER3, TNS1, EMP2, RPS5, LGALS1, HNRNPA3, ALDH1A2, USP22, USP13, CHSY1, NCAPG2, NCAPD3, PPP3CA, PER2, SPIN1, PLK1, REEP1, MACROH2A1, KLHL23, USP1, MTDH, AK4, UBE2E3,
EDNRA, ACAD8, NR2F1, DGKZ, SEPHS1, SUB1, PRMT1, SSX2IP, PDZD8, ITGA6, FBL, OIP5, TAF9B, FZD6, CTDSPL, CHST15, TCFL5, TGFB1I1, FADS1, SLC47A1, SCRIB, VANGL1, SULT1E1, SOX11, NUPR1,
KIF23, RMI1, ANXA10, RAD51AP1, ABHD10, STAG2, MACROD1, SEC63, SLC19A1, ATP5MC2, POLR2I, ARL6IP1, ANP32A, DPY19L4, HMGN2, PIN1, INPP5A, RTF1, IQGAP2, MYH11, NPR3, ASPN, PRKCA, RPIA, ICMT,
EMILIN1, SH2B3, TMEM39B, NEIL3, ACOX2, GNAS, HMGN1, NID1, GTPBP8, APIP, SIVA1, SHCBP1, COQ2, HNRNPD, PCGF2, SLIT2, CHEK1, PBX1, PLK4, SUMO3, GTSE1, TBC1D9B, THY1, CDCA3, LDLRAD4,
EIF4B, NLGN4X, NHS, INSIG1, ECPAS, NSD2, TMC5, FANCG, CRIP2, FRY, TMEM158, BIRC5, ENO2, MPZL2, E2F8, PNMA8A, SQLE, POLD1, NUP160, PRKDC, IPO5, ZMYM3, FASN, GCHFR, IGFBP5,
SLC6A14, NUDT15, UQCRB, TUBA1A, ENY2, HOXA10, LYPLA1, BACE1, FCGR2A, NUDT21, DHCR7, ACSL3, CIRBP, PTBP1, FZD1, H1-10, MKI67, OGDH, NSMAF, EPAS1, VPS51, WDR76, NFIB, CD300A, PDGFC

Decreased expression (250):
PCNA, RHOB, DSP, HSPA1A, ISG20, HSPB8, KRT14, ATF3, IL32, SCGB2A2, CXCL8, MAP7, ADM, SERPINB2, CHAC1, TUBB2A, GADD45A, CXCL13, S100A8, CRYAB, HSPA2, KRT16, CCNB1, EGR1, CDKN1A,
SLC38A1, CST7, KRT6A, XIC, GJA1, HMOX1, UCHL1, TCL1A, LTF, GPR137B, PERP, MXRA7, MAP1LC3B, KLF6, HOPX, MS4A1, HSPB1, CD9, PI3, BMP2, MAF, BIK, RAB9A, TXNDC9, S100A10,
MLLT11, LUM, SCGB1D2, S100A9, TFF3, ABLIM1, SPRR2B, SIRT3, FOXO1, PLIN2, KRT15, ABCB1, RRAGC, MIR22HG, AGT, CPA3, H2AC6, GLRX, SLC2A3, HTATIP2, PXDC1, SWAP70, LCK, TIPARP, FGB,
RCAN1, PAX5, SIK1, EDNRB, DSTN, AIM2, STC2, AREG, POLR2D, TGIF1, PDE4DIP, TFPI2, CD79B, KLF9, DNAJB1, ID4, RFTN1, IFI27, KCNJ16, SPRR3, GNG11, KANK1, CYB5R1, HSPA6, LBH,
DUSP5, QPCT, DERA, GALNT1, EREG, KLRK1, S100P, ACAA2, ADAMTS1, SPRR1B, EGR3, ADA, ABCA8, RGS16, KRT17, GABARAPL1, MITF, TENT5A, INHBA, COG2, ENAH, CXCL1, CDS2, LPAR1, NPC1,
SLC2A6, RIN2, ANK2, NEU1, KLF4, TSPAN13, ANGPTL4, ZMAT3, ALOX5AP, SAT1, ZNF451, IL6, MVP, CHIC2, PLCB4, ASNS, GRIA2, ECM1, IER5, EMP1, CHI3L2, UGT2B28, CD79A, SPRR1A, CSTA,
SQSTM1, KRT6B, PRODH, MT1M, SUPV3L1, CEACAM1, HSPH1, ARAP2, SCEL, MBNL2, SERPINB5, ADAMTS5, TRIM22, YPEL5, CLIC3, GPRC5A, CD19, CKS2, PTPRCAP, DIPK1A, LIPG, TUBB2B, IL1B, SERPINE2, MPO,
CHORDC1, NDRG1, ACOT9, AFTPH, TCF4, TNFAIP3, TCTA, BAG2, PMAIP1, ARID5B, HIGD1A, LPXN, SALL1, SCG5, BPGM, WEE1, CCNE1, OFD1, NDEL1, SCGB2A1, LIMA1, PTHLH, BDH2, AKR1B10, ATP6V0E1,
STK26, RHCG, RHOH, SIRPA, BCAS4, KLF2, DNAJB2, SLAMF1, GADD45B, S100A12, GPX1, SMAD3, TBX3, PFKFB3, P4HA2, ARPC1B, MCM2, PKP1, FKBP11, JMJD6, UPP1, AK1, SNAI2, CCN3, PIP,
CTH, CD22, CDH17, CHFR, IDH3B, EPS8L2, IRF7, SLC30A1, POU2AF1, CRCT1, IGFBP6, DUSP2, DNTTIP2, HLA-A, IFI35, HMGCS2, CST3, PGGHG, TLR4, DMTF1, COL4A1, TNFAIP1, TACC2, PANK2, DDIT3
